LJP005 A549 24H-CGP-60474-3.33
Homo sapiens, Enrichr library LINCS L1000 Chem Pert

Set type: genes differentially expressed after treatment with a drug or compound
Resource: https://clue.io/

Up-regulated or higher (229):
A2M, ACKR3, ACOT7, ADD3, ADH1B, ADIPOQ, ADIRF, AIF1, ALDH1A3, ALDH5A1, AOC1, AOX1, AP3S1, APLP2, APOBEC3G, AQP1, ASAH1, ASPN, ATP2B4, ATP6AP1, ATP6V0E2, ATRAID, BAG2, BEX1, BHMT2,
C2CD2L, C3, CAT, CCL20, CCL4, CCL5, CCL8, CCN1, CDC42, CFB, CFI, CHRDL1, CILP, CLU, COG5, COL11A1, COL1A2, COL3A1, COL6A1, COX7C, CPVL, CSRP2, CTBS, CTSB, CTSC,
CTTN, CXCL10, CXCL3, DDOST, DDR2, DKK3, DNASE2, ECM1, ECM2, EGFL6, EGR1, EGR2, EGR3, EIF2S3, EIF5A, ENPP2, EPCAM, F13A1, F3, FABP4, FBLN1, FBLN5, FCGR1BP, FGL2, FMO2,
FOLR1, FOSB, FXYD6, G0S2, GLT8D2, GLUL, GM2A, GNG10, GNL3L, GPM6A, GPNMB, GPX1, GPX3, GSN, HEG1, HGF, HLA-DMA, HLA-DPB1, HLA-DQA1, HLA-DQB1, HNRNPL, HSP90B1, IDO1, IFI30, IFI6,
IFIT1, IFITM1, IFITM2, IFITM3, IGF1, IGFBP7, IGLL1, IL13RA2, IL1B, IL7R, ISG15, ITGA4, ITM2A, LAGE3, LAMP1, LAMP3, LCN2, LDB2, LGALS3BP, LHFPL6, LOX, LRBA, LRRC17, LSR, LTBP1,
LYN, MAN1A1, MAN2B2, MCF2L, MCUR1, MEF2C, MME, MMP9, MOXD1, MXRA5, MXRA7, NDUFA7, NDUFB2, NDUFS7, NMU, NQO2, OLR1, PAK6, PAM, PDE1A, PDE2A, PDGFRA, PDIA5, PDZD2, PLAT,
PLAU, PLIN1, PLTP, PLVAP, PODXL, PRDX4, PRKAR2B, PROS1, PRSS21, PSMB9, PSPH, PTGER3, PTN, PXDN, RAB31, RAMP1, RARRES2, RBP1, RBP4, REEP5, RGS10, RGS16, RGS5, RNF130, RSAD2,
RUNX1T1, SCD5, SCNN1A, SCPEP1, SEL1L3, SERPINA1, SERPINA3, SERPINA5, SERPINE1, SERPINF1, SERPING1, SFRP4, SLC35A3, SLC39A4, SLPI, SMARCA4, SOD2, SORT1, SOX17, SPARCL1, SPINT1, SSR3, SSR4, STAP2, STC1,
STT3A, SULF1, TBC1D9B, TDO2, TFPI, THBS2, THY1, TIAM1, TIMP3, TMBIM6, TMEM14B, TMEM176A, TMEM176B, TMEM47, TMOD1, TMSB15A, TPP1, TRH, TSPAN31, TSPAN7, TUSC3, TWIST1, UQCRQ, VDAC1, VNN1,
VWA8, WFDC2, WIF1, WLS

Down-regulated or lower (116):
- SRGN (serglycin)
- TOB1 (transducer of ERBB2, 1)
- AQP3 (aquaporin 3 (Gill blood group))
- GSPT2 (G1 to S phase transition 2)
- H2AX (H2A.X variant histone)
- MCM10 (minichromosome maintenance 10 replication initiation factor)
- PTP4A1 (protein tyrosine phosphatase 4A1)
- CA2 (carbonic anhydrase 2)
- PRUNE2 (prune homolog 2 with BCH domain)
- HPGD (15-hydroxyprostaglandin dehydrogenase)
- XBP1 (X-box binding protein 1)
- HSPA8 (heat shock protein family A (Hsp70) member 8)
- MB (myoglobin)
- DDX52 (DExD-box helicase 52)
- EAPP (E2F associated phosphoprotein)
- KEAP1 (kelch like ECH associated protein 1)
- ATP1B1 (ATPase Na+/K+ transporting subunit beta 1)
- TSKU (tsukushi, small leucine rich proteoglycan)
- SGK1 (serum/glucocorticoid regulated kinase 1)
- USP22 (ubiquitin specific peptidase 22)
- PLIN2 (perilipin 2)
- IRS2 (insulin receptor substrate 2)
- PRKCA (protein kinase C alpha)
- DNAJA1 (DnaJ heat shock protein family (Hsp40) member A1)
- TFF1 (trefoil factor 1)
- MYBL1 (MYB proto-oncogene like 1)
- GLOD4 (glyoxalase domain containing 4)
- IGFBP4 (insulin like growth factor binding protein 4)
- PLK1 (polo like kinase 1)
- NOL11 (nucleolar protein 11)
- ADGRG6 (adhesion G protein-coupled receptor G6)
- NOP56 (NOP56 ribonucleoprotein)
- AURKA (aurora kinase A)
- ARHGEF3 (Rho guanine nucleotide exchange factor 3)
- CCNB2 (cyclin B2)
- CCNA2 (cyclin A2)
- MELK (maternal embryonic leucine zipper kinase)
- PPFIBP2 (PPFIB scaffold protein 2)
- HMOX1 (heme oxygenase 1)
- SEC24B (SEC24 homolog B, COPII component)
- MYO10 (myosin X)
- SMAD1 (SMAD family member 1)
- RNF111 (ring finger protein 111)
- CA12 (carbonic anhydrase 12)
- AMD1 (adenosylmethionine decarboxylase 1)
- RAB4A (RAB4A, member RAS oncogene family)
- GAREM1 (GRB2 associated regulator of MAPK1 subtype 1)
- CANT1 (calcium activated nucleotidase 1)
- GEMIN4 (gem nuclear organelle associated protein 4)
- DUSP5 (dual specificity phosphatase 5)
- LASP1 (LIM and SH3 protein 1)
- CDC42EP4 (CDC42 effector protein 4)
- HOPX (HOP homeobox)
- TM4SF1 (transmembrane 4 L six family member 1)
- GPX2 (glutathione peroxidase 2)
- RBM38 (RNA binding motif protein 38)
- PEG10 (paternally expressed 10)
- COG2 (component of oligomeric golgi complex 2)
- HSPA2 (heat shock protein family A (Hsp70) member 2)
- POLE2 (DNA polymerase epsilon 2, accessory subunit)
- TACC2 (transforming acidic coiled-coil containing protein 2)
- SLC38A2 (solute carrier family 38 member 2)
- DNAJB1 (DnaJ heat shock protein family (Hsp40) member B1)
- ALDH3A1 (aldehyde dehydrogenase 3 family member A1)
- HOXA5 (homeobox A5)
- ID2 (inhibitor of DNA binding 2)
- TUBB3 (tubulin beta 3 class III)
- PCNA (proliferating cell nuclear antigen)
- CDKN1A (cyclin dependent kinase inhibitor 1A)
- TUBB4B (tubulin beta 4B class IVb)
- RNPS1 (RNA binding protein with serine rich domain 1)
- CTBP2 (C-terminal binding protein 2)
- SACS (sacsin molecular chaperone)
- NRIP1 (nuclear receptor interacting protein 1)
- DDIT4 (DNA damage inducible transcript 4)
- CXCL14 (C-X-C motif chemokine ligand 14)
- IER5 (immediate early response 5)
- CASP7 (caspase 7)
- FABP5 (fatty acid binding protein 5)
- MYBPC1 (myosin binding protein C1)
- HMGCS1 (3-hydroxy-3-methylglutaryl-CoA synthase 1)
- ADGRG2 (adhesion G protein-coupled receptor G2)
- SIK1 (salt inducible kinase 1)
- PIP4K2B (phosphatidylinositol-5-phosphate 4-kinase type 2 beta)
- YTHDF1 (YTH N6-methyladenosine RNA binding protein F1)
- FASTKD5 (FASTK mitochondrial RNA regulator 5)
- THUMPD1 (THUMP domain 1 NAT10 acetyltransferase adaptor)
- MALL (mal, T cell differentiation protein like)
- PDE4B (phosphodiesterase 4B)
- GRWD1 (glutamate rich WD repeat containing 1)
- TXLNA (taxilin alpha)
- CAB39 (calcium binding protein 39)
- TLE1 (TLE family member 1, transcriptional corepressor)
- PTEN (phosphatase and tensin homolog)
- KLF10 (KLF transcription factor 10)
- RGS2 (regulator of G protein signaling 2)
- MYO1E (myosin IE)
- AKR1B10 (aldo-keto reductase family 1 member B10)
- FBL (fibrillarin rRNA 2'-O-methyltransferase)
- IGF1R (insulin like growth factor 1 receptor)
- TOB2 (transducer of ERBB2, 2)
- ZHX2 (zinc fingers and homeoboxes 2)
- LTF (lactotransferrin)
- HSPA1A (heat shock protein family A (Hsp70) member 1A)
- BTG1 (BTG anti-proliferation factor 1)
- SESN1 (sestrin 1)
- MRPS2 (mitochondrial ribosomal protein S2)
- DKK1 (dickkopf Wnt signaling pathway inhibitor 1)
- ATMIN (ATM interactor)
- KAZN (kazrin, periplakin interacting protein)
- S100P (S100 calcium binding protein P)
- PPP3CA (protein phosphatase 3 catalytic subunit alpha)
- HSPH1 (heat shock protein family H (Hsp110) member 1)
- MED1 (mediator complex subunit 1)
- RAB14 (RAB14, member RAS oncogene family)
- BAG3 (BAG cochaperone 3)
